# Scd1 Deficiency mouse GSE3889 sample 848

Organism: Mus musculus
Source: Enrichr library Gene Perturbations from GEO
Set type: genes differentially expressed after knockdown, knockout, mutation or overexpression of the named gene
Resource: http://www.ncbi.nlm.nih.gov/geo/

Up-regulated or higher (375):
1200015M12Rik 1810055G02Rik 3930401B19Rik Aadat Abat Abcc3 Acaa2 Acad11 Acox1 Acox2 Acsm1 Actb Actg1 Adh5 Adk Adtrp Agmat Agmo AI132709 AI195470 Aifm1 Ak3 Akr1c14 Akr1c6 Alas1
Aldh1a1 Aldh1a7 Aldh1l1 Aldh6a1 Aldh8a1 Aldob Amacr Amdhd1 Amy1 Ang Angptl4 Apom Apon Aqp9 Por Arg1 Asl Ass1 Tat Atp11c Atp5f1a Atp5f1b Atp5f1e Atp5pf Aurkaip1
Azgp1 B2m BC048546 BC089597 Bckdhb Bhlhe40 Bhmt Bhmt2 Bkgd Bnip3 Bsg C1qbp C4b Calm2 Ccl9 Ccnd1 Cct6a Cd302 Cd5l Cdo1 Cebpb Cela1 Cfh Cfhr1 Cfhr2
Cfi Clec4f Clu Cmbl Cope Coq10b Cps1 Cpt1a Csf1r Cth Ctsl Ctss Cyb5a Cyp17a1 Cyp2a12 Cyp2a5 Cyp2b10 Cyp2b13 Cyp2c50 Cyp2c54 Cyp2c70 Cyp2d22 Cyp2d26 Cyp2d9 Cyp3a13
Cyp4a10 Cyp7a1 Cyp8b1 Dars1 Dbp Dbt Dcxr Ddit4 Decr2 Dgat2 Dnaja1 Dnajb9 Dpyd Dusp1 E430024C06RIK Echs1 Eci2 Efhd2 Egfr Egr1 Eif1 Eif4a1 Eno1b Enpep Epas1
Errfi1 Etfa Etnk2 F11 F7 F9 Fah Fau Fbp1 Fdx1 Fetub Fgb Fgl1 Fh1 Fmo5 Fn1 Foxa3 Fth1 Fxyd1 G6pc1 Gamt Gapdh Gcdh Gch1 Gcsh
Rgs16 Gjb2 Glrx5 Glul Cycs Gm10293 Gm13363 Gm13430 GM19420 Gm2710 Gm3579 Gm4076 Gnmt Golga7 Got1 Gpcpd1 Gpi1 Gpld1 Gpt2 Grhpr Gsta2 Gsta3 Gsta4 Gstt1 Gstt2
Gstz1 Gulo Gys2 H2-T23 H2ac23 H3f3b Hacd3 Hadh Hal Hc Hebp1 Herpud1 Hgd Hgfac Hibadh Higd1c Higd2a Hmgb1 Hmgcs2 Hnf4a Hopx Hp Hpd Hsd11b1 Hsd17b10
Hsd17b2 Hsd17b4 Hspa5 Hspa8 Hspd1 Dap Idh3g Ifitm2 Ifitm3 Igfbp1 Igfbp2 Iigp1 Inmt Iscu Itih3 Itih4 Itm2b Bri3 Ivns1abp Khk Klf15 Kmo Kpna2 Lamp2 Laptm4a
Lect2 Lims2 LOC100048884 LOC100503721 Lpin1 Lrg1 Macrod1 Man2a1 Manf Maob Masp2 Mat1a Mfsd2a Mknk2 Mpnd Mpzl2 Msra Mt2 Mug1 Mup10 Mup7 Nat8f2 Naxe Ndufa12 Ndufa8
Ndufa9 Nfkbia Nlrp12 Nnmt Noct Npc1 Nr1i3 Hrg Oat Orm1 Osbpl1a Otc Pah Pcbp1 Pck1 Pdia5 Pfn1 Pglyrp2 Pgrmc1 Phyh Pigr Pim3 Pipox Plcxd2 Plg
Plpp3 Ppara Ppp2r1a Pptc7 Prdx3 Prg4 Proz Psma4 Psmb10 Ptp4a1 Ptpmt1 Pxmp2 Pygl Raet1a Rarres2 Rbbp7 Rbp1 Reep6 Retreg1 Rheb Rnase4 Zfp36 Rpn2 Saa4 Sardh
Sds Scarb1 Sdc4 Sdhb Sdr42e1 Sec23a Sec23b Sec24d Sec61g Serpina1b Serpina3m Serpina3n Serpina6 Serpinf2 Serping1 Sgk1 Slc10a1 Slc22a1 Slc22a7 Slc25a13 Slc25a47 Slc27a2 Slc27a5 Slc29a1 Slc2a2
Slc35e2 Slc37a4 Slc38a2 Slc38a3 Slc38a4 Slc47a1 Slc7a2 Slco1a4 Snap47 Sord Spata2l Sra1 Srgn St3gal5 Stard10 Steap4 Suclg2 Sult1a1 Sult1d1 Sult2a8 Suox Tcim Tdo2 Tedc2 Tfr2
Thrsp Timm23 Tlcd2 Tle5 Tm9sf2 Tmem126a Tmem176a Tmem176b Tmem205 Tmt1a Tob1 Tprg1l Tsc22d3 Ttc36 Ugp2 Ugt2b1 Ugt3a2 Upp2 Uqcrb Usp2 Vnn1 Vsig4 Wfdc21 Xbp1 Zmpste24

Down-regulated or lower (223):
Aadac, Abcb11, Abcb4, Acadm, Acot3, Acsl5, Acss2, Adh1, Afm, Agpat2, Agxt, Alb, Aldh2, Angptl3, Apoa1, Apoa2, Apoa4, Apoa5, Apoc1, Apoc2, Apoc3, Apoc4, Apoe, Apof, Apoh,
Aqp8, Arrdc3, Atf5, Atp5f1d, Atp5me, AY036118, C2, Calr, Cd1d1, Ces1c, Ces1d, Ces1f, Chchd10, Chchd2, Coq8a, Cox4i1, Cox6a1, Cox6b1, Creg1, Csad, Scp2, Ctsh, Cyp1a2, Cyp2c29, Cyp2c38,
Cyp2c68, Cyp2f2, Cyp3a11, Cyp3a25, Cyp3a41b, Cyp4a14, Dbi, Depp1, Dhcr24, Crp, Dnase2a, E2f5, Ech1, Eef1a1, Elovl2, Elovl5, Ephx1, Ero1a, F2, Fabp1, Fabp2, Fabp5, Fads1, Fam25a, Fdps,
Fmo3, Ftl1, Ftl2-ps, Gc, Gclc, Glud1, Gm10335, Gm10709, Gm12481, GM3601, Gm5526, Gm5805, Gm6402, Gm8225, Gpx4, Gstm1, H2-K1, H2bc22, H2bc4, Haao, Hacl1, Hagh, Hamp2, Hao2, Hba-a2,
Hbb-b1, Hint1, Hmgcs1, Hspb1, Id2, Idi1, Igf1, Igkv6-23, Insig2, Kng1, Lipa, LOC100044627, LOC100503055, LOC630855, Mbl2, Mgst1, Mir692-1, Msrb1, Ndufa13, Ndufb11, Ndufb9, Ndufv3, Oaz1, Oaz1-ps, Id3,
Osgin1, Paqr9, Pcyt2, Phlda1, Plin2, Pltp, Rbp4, Pon1, Ppia, Prdx1, Psen2, Pxdc1, Rdh9, Rnf125, Rpl10, Rpl10a, Rpl13, Rpl13a, Rpl14, Rpl18, Rpl18a, Rpl21, Rpl23, Rpl23a, Rpl26,
Rpl27a, Rpl28, Rpl31-ps12, Rpl31-ps17, Rpl34, Rpl35, Rpl35a, Rpl36, Rpl37a, Rpl37rt, Rpl38, Rpl39-ps1, Rpl4, Rpl41, Rpl7a, Rplp0, Rplp1, Rplp2, Rps11, Rps12, Rps14, Rps15, Rps17, Rps18, Rps18-ps6,
Rps19, Rps2, Rps20, Rps21, Rps23, Rps26, Rps27a, Rps27rt, Rps28, Rps29, Rps3, Rps3a1, Rps4x, Rps5, Rps6-ps4, Rps8, Rpsa, Sc5d, Scd1, Sec14l2, Selenop, Serpina1a, Serpina1c, Serpina3k, Serpind1,
Sgk2, Slc3a1, Snhg8, Sult3a1, Me1, Tcl1b3, Tmbim6, Tmem254, Tmem256, Tmt1b, Tpt1, Trf, Tspan31, Ttr, Tuba1b, Tuba4a, Tubb2a, Txn1, Ubb-ps, Ubc, Ugt2b5, Uqcrh, Vtn

Study: GSE3889
